Experiment: MYC KD HUMAN GSE54872 CREEDSID GENE 1313 UP
Species: Homo sapiens
Database: ChEA3 benchmark signatures
Content: genes that go up after a single transcription factor is knocked out, knocked down or overexpressed (GEO study)

Genes (299):
ABCC11, ACE2, ACKR4, ACP7, ACRV1, ACSL6, ACTA1, AKAP14, ALB, AMOTL2, AMPD3, ANKRD35, APOL3, AQP3, ARG1, ARHGAP12, ARSL, ART1, ASIC3, ASPRV1, ATG9B, BAGE4, BAIAP3, BANK1, BATF2,
BEND6, BIRC8, BLID, BMP10, BNIPL, BTC, BTLA, CALML5, CALML6, CAMP, CAPNS2, CCDC38, CCKAR, CD163, CD24, CDH16, CDH5, CDKN2B, CEACAM6, CERS3, CES4A, CFAP210, CFAP52, CHI3L1, CLCN5,
CLDN17, CLIC3, CNTFR, CP, CST11, CST9, CYP4B1, CYP4F22, CYP8B1, DBIL5P2, DCDC1, DCST1, DCSTAMP, DCTPP1, DDO, DEFB126, DHRS7C, DLGAP1-AS4, DMTN, DNAJB5, DUSP5, DUSP6, DYNLRB2, EFCAB3, EFNB3,
EHD1, ENKUR, ERICH5, ERRFI1, EXD3, FAM163A, FAM25C, FAM47A, FBXO39, FGG, FLRT3, FRAT1, FRY, GBP1, GBP3, GBP4, GBP5, GIMAP4, GLYATL1, GRHL3, GUCY2C, GZMK, H2AC19, HAVCR1, HCAR3,
HCG23, HCG26, HEPN1, HLA-DRB6, HMMR-AS1, HOXD3, HVCN1, IFIT1, IFIT3, IFNK, IGFL2, IL1R2, IL22RA2, IL36G, IL36RN, INHBA, IVL, KATNAL2, KCNE1, KCNQ4, KIF12, KLF6, KLHL1, KLK12, KLK7,
KLK8, KRT1, KRT16, KRT2, KRT23, KRT27, KRT37, KRT6B, KRT77, KRTDAP, LALBA, LCE3D, LGALS7, LIN28A, LINC00161, LINC00479, LORICRIN, LRRC37A11P, LRRK2, LRRTM1, LTB, LY6G6E, LY96, LYG2, LYPD3,
MAP2, MCF2, MEOX1, MEPE, MGAM, MGP, MICOS10P1, MLNR, MMP13, MMRN1, MPP4, MS4A2, MS4A6E, MX2, MYBPC2, MYCNOS, MYO3A, MYO7B, MYRFL, NCF2, NFASC, NFE2, NOX5, NTS, NUP210L,
NYNRIN, OCLM, OLFML3, OR4K1, OR5AK2, OVCH1-AS1, PADI1, PAMR1, PCDHGB3, PCDHGB7, PDE6A, PDE6C, PER2, PER3, PGLYRP4, PI3, PIK3AP1, PLBD1, PM20D1, POF1B, POU2AF1, PRB1, PTGDR2, PTH, RAET1K,
RASGRP3, RBMY2EP, RDH12, RHCG, RNASE8, RRAD, RSAD2, RTP4, RXRG, RYR3, S100A7A, S100A8, S100A9, SACK1C, SAE1, SAMD9, SAMD9L, SAMSN1, SDR9C7, SELENOV, SERPINB1, SERPINB13, SERPINB2, SERPINB3, SERPINB4,
SERPINB7, SERPINB9P1, SH3TC2, SIGLEC8, SLC28A3, SLC45A1, SLC5A1, SLC66A1LP, SLC6A14, SLC7A3, SLCO1B3, SLURP1, SP140L, SPAG17, SPATA19, SPATA6L, SPI1, SPINK5, SPINK6, SPRR1A, SPRR1B, SPRR2C, SPRR2D, SPRR2G, SPTSSB,
SSMEM1, SVOP, SYNPO2L, TARID, TAS2R39, TAS2R7, TFAP4, TGM1, TLX1, TMEM144, TMEM175, TMEM184A, TMEM196, TMEM45A, TMEM45B, TMPRSS11E, TMSB15B, TNFRSF9, TPO, TPRG1, TRGV7, TRIM3, TRIM63, TSPYL3, UPK1A,
UPK3A, UTS2, VCAM1, VENTX, VEPH1, VLDLR-AS1, VSNL1, VWA5A, WASIR2, WFDC12, WFDC5, WHAMMP3, XG, XKRX, ZBP1, ZBTB12, ZBTB32, ZBTB46, ZFP30, ZFP36L2, ZG16, ZNF224, ZNF252P-AS1, ZNF587B
